Organism: Mus musculus
Source: Enrichr library RNAseq Automatic GEO Signatures Mouse
Set type: genes differentially expressed between conditions of a GEO RNA-seq study

Up-regulated or higher (250):
2610524H06Rik, 2810039B14Rik, 9930111J21Rik1, Abcd2, Abracl, Acad12, Accs, Acot13, Actn1, Adamts6, Adamts7, Adamtsl5, Add3, Aida, Amdhd2, Amer1, Ank3, Anxa7, Ap1g2, Ap5z1, Arhgap18, Arhgap25, Arhgap39, Arhgap6, Arhgef16,
Arl4c, Arsa, B4galt5, Bid, Btbd8, Cblc, Ccdc14, Cd79b, Cdk6, Cdkl3, Cdkn2b, Cdt1, Cep57l1, Cercam, Cgas, Chadl, Ciita, Clec2h, Clec2i, Clec7a, Clec9a, Cln6, Coro7, Cpeb1, Csf1,
Ctc1, Ctsw, Cul7, Cul9, Cxcl16, Cyp2a5, Dbn1, Dgkd, Dgkz, Dip2a, Dnase1, Dock10, Dock7, Dop1b, Dqx1, Dsc2, Dusp5, Eeig2, Elmo1, Entpd2, Epsti1, Exoc1, Faap100, Fbxo5, Fcho1,
Fermt1, Fgf11, Filip1, G2e3, Gal3st1, Galk1, Gas7, Gbp10, Gbp2, Gbp4, Gbp9, Gch1, Gm10359, Gm12250, Gm12671, Gm15433, Gm21049, Gm5431, Gm7666, Gmip, Gnptab, Gpr12, Gpr68, Gprasp3, Gsap,
Gstm4, Gstt2, Gvin3, Gvin4, H1f3, H2-Oa, H2-Q1, H2ac6, Hace1, Hat1, Hemk1, Hexa, Hps1, Hps4, Hsd17b6, Ighv6-3, Il2rg, Itpr3, Kcnip3, Mpp1, Kif21b, Lama4, Ldlrad4, Lig1, Lims1,
Lpar2, Lrp4, Lrrc39, Lrrc8e, Maged2, Map4, Mapkapk3, Marcks, Mat2b, Mcl1, Mcph1, Mgat4b, Mgrn1, Micu2, Mmp15, Morc4, Msto1, Mx1, Myh14, Myo1d, Nagk, Nckipsd, Ncoa7, Neil3, Nek5,
Neurl3, Nin, Nlrp1c-ps, Nt5c3, Ntan1, Osbpl7, Parp10, Pdgfa, Pigp, Pld2, Plekho2, Plscr4, Pola1, Mbp, Prkca, Prkg2, Prps2, Prss8, Tep1, Ptpn7, Ptprs, Rab34, Rab3d, Ralb, Rarb,
Rasa3, Rassf4, Rnf145, Robo1, Rock2, Rsad1, Rundc3b, Samhd1, Sass6, Sema3b, Septin1, Serpinb6a, Serpinb9, Sh2b3, Sh2d4a, Shank2, Sipa1l2, Slamf8, Slc12a8, Slc20a1, Slc25a36, Slc52a3, Slc5a6, Slc66a3, Smyd4,
Sp140, St6galnac2, Stk10, Rp2, Stk39, Sult1c2, Synj2, Sytl2, Sytl4, Tbc1d1, Tbl1x, Tcf3, Tet1, Tgfbr2, Tgtp2, Them6, Themis2, Tlnrd1, Tm4sf1, Tmem45b, Tmem51, Tmem98, Tnfaip8l3, Tnfrsf19, Tnfsf10,
Trappc9, Trim30a, Trim34a, Trip10, Trip13, Trp53i11, Ttc3, Ttl, Tut4, Uap1l1, Unc119, Usp22, Vamp5, Vat1, Vps29, Vsig10, Vwa1, Wee1, Xrcc2, Zc3h7b, Zdhhc20, Zfp704, Zfp90, Zmynd15, Zswim9

Down-regulated or lower (250):
Id2 Srms Cntrl Tle5 Faf2 Mad1l1 Mau2 Ndufa3 Rpl7l1 Avpr1a Pdap1 Gm29216 mt-Atp8 Rps7-ps3 Ddx3x Caml Papola Pet100 Apon Chic1 Smg8 Sirt2 Qpctl Rfxank Itih1
Apoa5 Loxl4 Med8 Ythdf2 Mthfr Top1 Emc4 Trappc5 Rars2 Rps26 Hapln4 Psmd7 Mta2 Dffa Nt5m Map3k11 Zmpste24 Rpl18a Nelfa Eif3g Mpzl3 Rps6kb2 Itpr1 Paf1 U2af1
Stra6l Naa38 Nsfl1c Ubxn1 Srrt Btd Tusc2 Mad2l2 Rbm4 Dhx30 Helb Pde4dip Dnajc1 Rraga Agpat2 Ppfia1 Acnat1 Yars1 Zfp612 Dna2 Sult5a1 AI182371 Tspan33 Med27 Tmf1
Slc10a7 Gfer Zbtb5 Nfil3 Zbtb7c Zcchc17 Cpeb4 Irak2 Bsdc1 Blcap Ppm1g Lman2l Med29 Inhbc C8a Cops3 Secisbp2 Nolc1 Saa4 Ccdc47 Pxmp4 Ccdc174 Nup62 Sfr1 Uqcrq
Psmc2 Fsaf1 Ftsj1 Nsrp1 Arl8b Wdr82 Czib Mark3 Paqr3 Necap1 Bysl Marco Srsf4 Psmd11 Anapc13 Clock Gm5111 Gm21992 Habp2 Ndrg3 Zw10 Pqbp1 Fgg Gm44578 Knop1
Prr16 Rhobtb1 Ube2j1 Ell2 Ube2j2 Ddx27 Slc45a3 Efna1 Sec62 Zkscan2 Serping1 Taf12 Atp11a Stx18 Fah Serpine2 Mup-ps17 Gcm1 Mrrf Mif4gd Mctp2 Pi4k2a Fga Rad23b C8b
Vps37b Qrich1 Pex12 Heatr3 Ubl5 Lrfn3 Adam9 Apof Slc30a10 H6pd Men1 Clpx Gm15427 Pym1 Rbm10 Hamp Lrrc47 Nxf1 Tspyl4 Dpy19l1 Tars1 Ccdc186 Insig2 Fpgs Jmjd8
Aire Serf2 Ints5 Fkbp2 Ints13 Zswim1 Rpl28-ps1 Tirap Ldha Cops6 Pid1 Fam222a Ap4b1 Borcs8 Plg Higd2a B3galt1 Pnkp Serpina3m Cpsf2 Fgb Ybx1 Serpina3c Rpp25l Cstf1
Mon1b Yap1 Tada2b B3gat3 Slc16a10 Masp2 Gtf2ird2 Dpm3 Ccnc Eloa Zfp746 Rnf113a2 Gm12338 Tedc2 Cltb Tab2 Kdm4a Pllp Ftsj3 Trir Rpl28 F2 P4ha2 Slc35e3 1810009A15Rik
R3hcc1l Ercc6l2 Ormdl2 Ddx47 Dnmt3b Thap7 Entr1 Tut1 Spart Mical2 Lysmd3 Adrm1 Timm29 Eif4a-ps4 2310030G06Rik Setmar Lysmd1 Dnaja2 Bhmt-ps1 Slc16a1 Slc34a2 Exosc1 Rpf1 Dnaja4 Mbl1

Set: Wide Anaylsis Modifications Tributyltin GSE143304 1
Study: GSE143304
